Silenced gene: PKM
Species: Homo sapiens
Database: CM4AI KOLF21J CRISPRi Gene Perturbation Atlas, Harmonizome

Up-regulated genes (255):
ABHD18, ADAM7, ADGRG3, ADH1B, AFM, AKR1C2, AMER3, ANKRD34C, ANKRD62, APOB, APOC4, ARHGEF4, ARSH, ASB12, ASCL2, ASIC4, ATAD2, B3GNT9, BAIAP3, BCO1, BDKRB2, BIRC7, BTAF1, C12orf57, C13orf46,
C14orf132, C1QL3, C22orf42, CAPN11, CASKIN1, CBLIF, CBLN3, CCDC124, CCDC150, CCDC92, CD6, CD68, CDH2, CELF1, CGB7, CKM, CLN5, CLN6, COA3, COPZ2, COX6A2, CPB2, CYP2W1, CYSLTR1, DAO,
DDAH1, DDN, DDX4, DEFB134, DKK1, DLX4, DNAJC3, DUSP10, DUSP9, EPGN, ERMN, ESM1, EXOC1L, F2RL2, FABP9, FAM110B, FAM163A, FAM167A, FAM180A, FAM180B, FAM234A, FAM241A, FAM47E, FBXL16, FBXO40,
FLI1, FNDC1, FRG2C, FXYD3, GABRA4, GABRR2, GAD1, GALNT3, GBP2, GBP6, GDNF, GFAP, GIMAP4, GJB3, GOLGA7B, GPR150, GPR180, GPR39, GRAP2, GSTT2B, GUCY1A1, GYPE, GYS2, H4C1, H4C15,
HDC, HGD, HLA-DOB, HLA-DQB2, HUNK, HYPK, IL31RA, ISLR2, JDP2, JSRP1, KCNK1, KLF1, KLF4, KLLN, KMO, KPNB1, LAMB2, LAMB4, LHX5, LITAFD, LMO4, LOC124904542, LONP2, LRRC24, MAL,
MAP1LC3C, MAPK3, MARCOL, MAS1, MCHR1, MDFIC2, MEIG1, MEIOSIN, MEST, MINAR2, MINDY4B, MLN, MRPL53, MSMP, MYADML2, MYL5, NACA2, NDP, NHLRC1, NIPAL4, NLRP8, NPAP1, NRAP, NT5DC4, NUCKS1,
NUTM2A, ODAPH, OR6J1, ORC4, P2RX2, PALMD, PATE2, PAX6, PCDH8, PCDHB9, PCDHGB1, PDE1B, PI16, PIK3C2G, PIWIL3, PLCD4, PLEK2, POP1, POTEE, POU3F2, PPEF2, PRCC, PROKR1, PURG, PYHIN1,
RAC2, RAD51AP2, RBFOX1, REP15, RGSL1, RLF, RLIM, RNF148, RNF149, RPL11, RPS18, RTL9, S100P, SACM1L, SCARA5, SELENOP, SEMA6C, SEPTIN14, SERTAD1, SERTM1, SFTPB, SHE, SHISA3, SIGLEC11, SIGLEC15,
SLC25A34, SLC35E4, SLC35G2, SLC36A1, SLC38A8, SLC52A1, SLC5A1, SLC6A7, SLCO1B3, SLCO1C1, SMCO1, SNRNP27, SNRPA, SOX2, SP100, SPAG8, SPI1, SPINT4, SQOR, TARP, TAS2R13, TBC1D28, TCP1, TDRD9, TFAP2A,
TFB1M, TGFB3, TICAM1, TMEM235, TMEM40, TMEM97, TMPRSS11F, TNFRSF13B, TP53AIP1, TPD52L1, TPPP, TRAP1, TRIM50, TRIM52, TSPAN8, TUBA3E, UGT1A8, UPF3A, USH1G, VASP, VN1R2, WNK4, XPR1, ZCCHC17, ZNF22,
ZNF618, ZNF705D, ZNF829, ZPBP, ZSWIM6
